# DINO experiment 275

Organism: Homo sapiens
Source: LncRNA2Target, expression changes after lncRNA knockdown or overexpression

Genes that go up (1):
IGFBP5
